Gene list: Mecamylamine
Species: Homo sapiens
Database: Enrichr library LINCS L1000 Chem Pert Consensus Sigs
Set type: genes differentially expressed after treatment with a drug or compound
Resource: https://maayanlab.cloud/sigcom-lincs/#/Download

Up-regulated or higher (247):
ABCC1 ABCC4 ABHD17A ACOX2 ADCY1 ADCY9 ADIPOQ ADIPOR2 AHCY AIMP2 AKR1B1 AKR1B10 AKR7A2 ANPEP APBA2 APEH ARNT2 ASCL1 ATAD2 AURKB AZGP1 BACE1 BAD BCAP31 BID
BTAF1 CA2 CAMK2N1 CBFA2T2 CBX5 CCDC86 CCNG1 CD40 CDC25B CDCA4 CDKN2C CEBPD CFD CHFR CHGB CHMP6 CHN1 CLEC11A CLEC2B CNPY3 COG7 COL1A2 COL6A1 COL6A2 COLEC12
CPE CSE1L CSNK1D CSTA CTBP2 CTSA CXCR2 CYB5R3 CYCS DBN1 DDX23 DDX41 DDX56 DKC1 DLD DLK1 DNAAF5 DNAJA3 DPYSL3 DTL DUSP9 DYNLT1 EIF3B EIF6 EMP2
EPCAM EPHX1 ESM1 ESPL1 ESYT1 EXT1 F5 FABP4 FADS1 FCGBP FEN1 FN1 FST G0S2 GAPDH GINS1 GLB1L2 GMPS GNG11 GOLGA8A GPI GSE1 GTF3C1 HAT1 HHEX
HMGB2 HNRNPAB HOXD1 HPCAL1 HSPA4 HSPA8 IARS2 ID1 IDH2 IDH3B IFRD2 IGFBP5 INA INTS1 IPO13 IRAK1 ISYNA1 JAM3 KCNJ15 KCTD15 KRT18 KRT19 KYNU L1CAM LAMB1
LAPTM4B LCN2 LPCAT1 LRP8 LRPPRC LRRC47 LYZ MAF MAGEA12 MAGEA3 MAGEA6 MAN1C1 MAPKAPK5 MARCKS MCM5 MCM6 MCM7 MGAT4B MLH1 MMD MMP2 MRPL20 MRPL49 MSH6 MYBL1
NAXD NBL1 NDN NINL NOP56 NPDC1 NPRL2 NRP1 NT5E NUAK1 NUP85 NXN ODC1 ORC1 PACSIN3 PAFAH1B1 PAPSS2 PBX3 PCNA PDE8A PDZK1IP1 PDZRN3 PGAM1 PGK1 PHF10
PITPNC1 PITX1 PLA2G4A PLAAT3 PLAT PLEKHJ1 PLXNB2 PMM2 POLR2I POR PPARG PPIF PPP1R1A PRAME PRPF8 PXDN RAB31 RAB5IF RANBP1 RHOBTB3 RIPK4 ROBO1 ROGDI RPL10 RPN2
RRM2 RTL8C RUFY1 RYR1 SCNN1A SERPINE2 SF3B3 SFRP4 SHOX2 SKAP2 SLC27A3 SLC38A2 SLCO3A1 SMARCA1 SNRNP200 SNRPB SPTSSA SRGN STC1 STEAP1 STIP1 STK10 SYT17 TBL1X TFPI2
TGFB1 TGFBR2 THAP11 TIMELESS TMEM230 TMX4 TOP2A TRIB3 TRIM24 TRMT112 TSPAN4 TSPYL5 TUG1 TYMS UBE2C UBE2E3 VCAM1 WNT5A XRCC5 ZCCHC14 ZMIZ1 ZNF331

Down-regulated or lower (249):
ECM1, SUB1, FABP7, HERC6, RAB11A, CD38, PPP1R15A, DSG3, CD163, CXCL2, ISG20, RGS2, OAS1, LMO4, PLAC8, TAC1, GUCY1B1, CEACAM5, IFI44L, GRAMD1C, DAAM1, RCAN1, SACS, GLUL, ESR1,
SIPA1L1, KCND3, FBN2, LACTB2, ME1, CCN2, PYROXD1, PTHLH, SCGB1D2, HLA-DOB, APOD, ABI1, CD9, AMACR, IL32, STK38L, TRIM29, TRIM22, AHNAK2, RGS4, ARPP19, RBM34, KRAS, KMO, XAF1,
RRAGC, SELENOW, ANO3, PJA2, TAGLN, WDTC1, GPM6A, PDZD2, FEM1C, CAMLG, IFI44, ARPP21, MYB, SCGB2A2, EFNA1, WIF1, CPA3, CA12, NAT1, ADGRL3, ARL4A, CYP1A1, MMP7, TESC, NR3C1,
IFIT3, DCPH1, IFITM2, SIRT3, MFAP3L, IFIT1, SNCA, RPL36, MS4A4A, PPM1B, ENTPD3, ARHGDIB, GBP1, ACLY, CAPN6, GEM, UPK1B, RFK, ZBTB43, SCRG1, PLAUR, BHLHE41, MT1X, IKZF1, CARMIL1,
RABAC1, RUBCNL, RND3, CLU, SCD5, KLK11, BAALC, LAMC2, MCTP1, SV2C, KIF5B, HOXB6, CCN1, AQP3, F3, ETNK1, IL18, MZB1, ATF3, GRIA2, TMPRSS3, PIK3C2B, RHOB, DMD, CD59,
LSM1, TRAPPC3, SEL1L3, KLK10, DNAJB2, NRIP3, AGR2, LBH, COMMD8, PTN, PSMB8, OPTN, QDPR, C2CD5, IFIT2, TPM2, IFITM1, LGALS3, REEP1, SECISBP2L, SERPINB9, SERPINB2, ZNF22, BTG1, OXTR,
PTP4A1, SERPING1, KRT14, BPIFA1, MCOLN1, GSTP1, SLC2A5, NRN1, ZBED2, YWHAH, MT1E, PPP2R2B, SPRR1B, CLDND1, ARHGAP29, PIP5K1B, KRT17, SERPINB1, MAOB, SFN, TUBB2A, UGDH, MX1, CELF2, GAS1,
ECI2, ARL6IP5, CRYAB, ZNF91, SYBU, S100A14, FGF1, PLK2, TUBB2B, SESN1, KRT6A, PCP4, RIT1, IRF7, NNMT, KRT5, MREG, ALOX5AP, MNAT1, IFIH1, LGMN, PLEKHF2, KRT1, MYLK, NFAT5,
KLF6, PELI1, FAR2, AKAP7, SP2, SAP18, PROM1, KLF4, FHL2, TXN, IL2RG, CSRP2, GPRC5A, ITPRID2, GTPBP8, PPBP, PTGDS, CLIC5, OXR1, NEFM, EMP1, DNAJC10, SLC12A2, TNFSF10, DPEP1,
KLF10, BGN, PLA1A, HOPX, SORBS1, CXCL14, P2RY14, IFI27, SERPINI1, SELL, FLRT3, AHI1, ARAP2, PDZK1, BCL3, ZCCHC10, HMOX1, BLNK, IER3, DHRS7, DACH1, OAS2, UGCG, RHOC
